Organism: Homo sapiens
Source: MSigDB 2026.2.Hs, computational perturbation signatures

Members (20):
UCN, STK10, ELF1, SAMD9L, TSC22D4, RAC2, TNFAIP8, PTPRE, GPSM3, CCNDBP1, MFNG, RB1, ZNF655, EMB, CDK6, TLR1, INPP5D, CD86, LPXN, SAMD9

Set: GENES_CORRELATED_WITH_CDK6_DEPENDENCY
Genes correlated with the sensitivity to CRISPR knockdown of gene CDK6. The procedure to generate this gene set is as follows: we began by generating a CRISPR sensitivity vector using the negative relative cell viability readouts from the DepMap CRISPR screen (release 25Q3, Broad Institute) for gene CDK6. We aligned this dependency data with DepMap global mRNA expression data (CCLE mRNA, release 25Q3), retaining only the 1,106 cell lines present in both datasets. The overlapping samples were randomly partitioned into a Training Set (66%) and a Test Set (34%). Using an information-theoretic association metric, we quantified the association between the CRISPR dependency target and the mRNA expression of every gene in the training set. This process ranked genes based on how closely their expression aligned with the specific gene CDK6 CRISPR dependency. Subsequently, we performed a gene set optimization procedure. Using varying numbers of the top-ranked genes we constructed candidate gene signatures. We then computed the association of their ssGSEA-derived enrichment scores against the CRISPR target, and identified the gene set size that maximized the association score in the training data. This procedure defined the final genetic perturbation-based gene set for gene CDK6. Finally, we validated the gene set against the target in the test set to ensure it exceeded a minimum association threshold (0.20).
